Organism: Homo sapiens
Source: Harmonizome dataset Tahoe Therapeutics Tahoe 100M Perturbation Atlas
Set type: drug perturbation
Association: gene-drug perturbation associations by differential expression of gene following drug perturbation
Measurement: gene expression by RNA-seq

Increased expression (100):
- AKAP12 (A-kinase anchoring protein 12)
- HSP90AB1 (heat shock protein 90 alpha family class B member 1)
- ASPH (aspartate beta-hydroxylase)
- EEF2 (eukaryotic translation elongation factor 2)
- HSP90B1 (heat shock protein 90 beta family member 1)
- EZR (ezrin)
- LDHA (lactate dehydrogenase A)
- DST (dystonin)
- KRT18 (keratin 18)
- DCBLD2 (discoidin, CUB and LCCL domain containing 2)
- NFAT5 (nuclear factor of activated T cells 5)
- ANXA2 (annexin A2)
- SLC2A1 (solute carrier family 2 member 1)
- NAV2 (neuron navigator 2)
- PGK1 (phosphoglycerate kinase 1)
- ROBO2 (roundabout guidance receptor 2)
- TPT1 (tumor protein, translationally-controlled 1)
- ENO1 (enolase 1)
- CDH13 (cadherin 13)
- NPM1 (nucleophosmin 1)
- MACF1 (microtubule actin crosslinking factor 1)
- DSPP (dentin sialophosphoprotein)
- VCL (vinculin)
- SPATA13 (spermatogenesis associated 13)
- FLNB (filamin B)
- GBE1 (1,4-alpha-glucan branching enzyme 1)
- HSPA8 (heat shock protein family A (Hsp70) member 8)
- ITGA6 (integrin subunit alpha 6)
- ANO1 (anoctamin 1)
- PPP1R15A (protein phosphatase 1 regulatory subunit 15A)
- P4HA1 (prolyl 4-hydroxylase subunit alpha 1)
- MYOF (myoferlin)
- HUWE1 (HECT, UBA and WWE domain containing E3 ubiquitin protein ligase 1)
- VIM (vimentin)
- CANX (calnexin)
- ACTN1 (actinin alpha 1)
- SEC31A (SEC31 homolog A, COPII component)
- GOLGA4 (golgin A4)
- MAML2 (mastermind like transcriptional coactivator 2)
- LMO7 (LIM domain 7)
- TBC1D8 (TBC1 domain family member 8)
- ITPRID2 (ITPR interacting domain containing 2)
- HSP90AA1 (heat shock protein 90 alpha family class A member 1)
- PRAG1 (PEAK1 related, kinase-activating pseudokinase 1)
- INTS6 (integrator complex subunit 6)
- SPTBN1 (spectrin beta, non-erythrocytic 1)
- HSPA5 (heat shock protein family A (Hsp70) member 5)
- KRT8 (keratin 8)
- HIVEP2 (HIVEP zinc finger 2)
- PCBP2 (poly(rC) binding protein 2)
- TMSB4X (thymosin beta 4 X-linked)
- MYH9 (myosin heavy chain 9)
- PTPRN2 (protein tyrosine phosphatase receptor type N2)
- PDGFA (platelet derived growth factor subunit A)
- ITGB4 (integrin subunit beta 4)
- PLEC (plectin)
- RPS3 (ribosomal protein S3)
- FTH1 (ferritin heavy chain 1)
- DNAJC5 (DnaJ heat shock protein family (Hsp40) member C5)
- EIF3A (eukaryotic translation initiation factor 3 subunit A)
- TPM3 (tropomyosin 3)
- AKAP13 (A-kinase anchoring protein 13)
- CALR (calreticulin)
- TTC3 (tetratricopeptide repeat domain 3)
- HNRNPU (heterogeneous nuclear ribonucleoprotein U)
- DYNC1H1 (dynein cytoplasmic 1 heavy chain 1)
- COPA (coat protein complex I subunit alpha)
- LRRFIP1 (LRR binding FLII interacting protein 1)
- ERRFI1 (ERBB receptor feedback inhibitor 1)
- P4HB (prolyl 4-hydroxylase subunit beta)
- FNDC3B (fibronectin type III domain containing 3B)
- SMAD3 (SMAD family member 3)
- PRRC2C (proline rich coiled-coil 2C)
- SF3B1 (splicing factor 3b subunit 1)
- PPFIBP1 (PPFIB scaffold protein 1)
- PHLDA1 (pleckstrin homology like domain family A member 1)
- SLC38A2 (solute carrier family 38 member 2)
- GLG1 (golgi glycoprotein 1)
- LAMA4 (laminin subunit alpha 4)
- NCEH1 (neutral cholesterol ester hydrolase 1)
- KIZ (kizuna centrosomal protein)
- SEPTIN9 (septin 9)
- CDK6 (cyclin dependent kinase 6)
- GFPT1 (glutamine--fructose-6-phosphate transaminase 1)
- EFNB2 (ephrin B2)
- FLNA (filamin A)
- GNPDA1 (glucosamine-6-phosphate deaminase 1)
- HERC4 (HECT and RLD domain containing E3 ubiquitin protein ligase 4)
- GOLGB1 (golgin B1)
- GMDS (GDP-mannose 4,6-dehydratase)
- ESYT2 (extended synaptotagmin 2)
- TPM4 (tropomyosin 4)
- COBL (cordon-bleu WH2 repeat protein)
- DNAJC3 (DnaJ heat shock protein family (Hsp40) member C3)
- SKAP1 (src kinase associated phosphoprotein 1)
- EEF1G (eukaryotic translation elongation factor 1 gamma)
- SPTAN1 (spectrin alpha, non-erythrocytic 1)
- CALM2 (calmodulin 2)
- MYO1E (myosin IE)
- IARS1 (isoleucyl-tRNA synthetase 1)

Decreased expression (100):
- GAPDH (glyceraldehyde-3-phosphate dehydrogenase)
- RPL35A (ribosomal protein L35a)
- TMSB10 (thymosin beta 10)
- RPS19 (ribosomal protein S19)
- RPLP1 (ribosomal protein lateral stalk subunit P1)
- RPS6 (ribosomal protein S6)
- RPS21 (ribosomal protein S21)
- ITPR2 (inositol 1,4,5-trisphosphate receptor type 2)
- MT2A (metallothionein 2A)
- SNTB1 (syntrophin beta 1)
- SYT1 (synaptotagmin 1)
- RPS23 (ribosomal protein S23)
- RPL34 (ribosomal protein L34)
- HNRNPA2B1 (heterogeneous nuclear ribonucleoprotein A2/B1)
- RPLP2 (ribosomal protein lateral stalk subunit P2)
- HMGB1 (high mobility group box 1)
- RPL28 (ribosomal protein L28)
- RPL23 (ribosomal protein L23)
- RPL32 (ribosomal protein L32)
- RPL19 (ribosomal protein L19)
- RPS13 (ribosomal protein S13)
- RPL35 (ribosomal protein L35)
- MAN1A1 (mannosidase alpha class 1A member 1)
- RPS5 (ribosomal protein S5)
- RNF43 (ring finger protein 43)
- SMC4 (structural maintenance of chromosomes 4)
- RPL38 (ribosomal protein L38)
- RPS15 (ribosomal protein S15)
- RPS29 (ribosomal protein S29)
- CENPF (centromere protein F)
- RPL11 (ribosomal protein L11)
- CCND1 (cyclin D1)
- RPS24 (ribosomal protein S24)
- ZNRF3 (zinc and ring finger 3)
- RPS16 (ribosomal protein S16)
- ATP5F1B (ATP synthase F1 subunit beta)
- MIS18BP1 (MIS18 binding protein 1)
- RPS11 (ribosomal protein S11)
- RBM39 (RNA binding motif protein 39)
- SPRED2 (sprouty related EVH1 domain containing 2)
- NSMF (NMDA receptor synaptonuclear signaling and neuronal migration factor)
- TOP2A (DNA topoisomerase II alpha)
- OXR1 (oxidation resistance 1)
- DIAPH3 (diaphanous related formin 3)
- RPL39 (ribosomal protein L39)
- NUCKS1 (nuclear casein kinase and cyclin dependent kinase substrate 1)
- NKD1 (NKD inhibitor of Wnt signaling pathway 1)
- PCLO (piccolo presynaptic cytomatrix protein)
- RBMX (RNA binding motif protein X-linked)
- PLCB1 (phospholipase C beta 1)
- RPS14 (ribosomal protein S14)
- RPL5 (ribosomal protein L5)
- DEK (DEK proto-oncogene)
- MT1X (metallothionein 1X)
- RASSF6 (Ras association domain family member 6)
- RPL27A (ribosomal protein L27a)
- TNS4 (tensin 4)
- CHST11 (carbohydrate sulfotransferase 11)
- RPL31 (ribosomal protein L31)
- S100A9 (S100 calcium binding protein A9)
- FAF1 (Fas associated factor 1)
- HDAC8 (histone deacetylase 8)
- RPS20 (ribosomal protein S20)
- TXNIP (thioredoxin interacting protein)
- NFATC3 (nuclear factor of activated T cells 3)
- TFDP2 (transcription factor Dp-2)
- SOX4 (SRY-box transcription factor 4)
- CHCHD2 (coiled-coil-helix-coiled-coil-helix domain containing 2)
- MKI67 (marker of proliferation Ki-67)
- MYO1D (myosin ID)
- RBM25 (RNA binding motif protein 25)
- RPL30 (ribosomal protein L30)
- BCL2L1 (BCL2 like 1)
- LOC102724023 (glutamine amidotransferase class 1 domain containing 3B)
- ATF7IP (activating transcription factor 7 interacting protein)
- SGO2 (shugoshin 2)
- ROBO1 (roundabout guidance receptor 1)
- MNAT1 (MNAT1 component of CDK activating kinase)
- FOXP1 (forkhead box P1)
- OLA1 (Obg like ATPase 1)
- BCAS3 (BCAS3 microtubule associated cell migration factor)
- HMGB2 (high mobility group box 2)
- CBFB (core-binding factor subunit beta)
- TRMT11 (tRNA methyltransferase 11)
- TASP1 (taspase 1)
- NDUFV2 (NADH:ubiquinone oxidoreductase core subunit V2)
- MSI2 (musashi RNA binding protein 2)
- ARL6IP1 (ARL6 interacting reticulophagy regulator 1)
- RBL1 (RB transcriptional corepressor like 1)
- RPL36 (ribosomal protein L36)
- CBX3 (chromobox 3)
- NSMCE2 (NSE2 SUMO ligase component of SMC5/6 complex)
- ARID2 (AT-rich interaction domain 2)
- RPL9 (ribosomal protein L9)
- TGFBR2 (transforming growth factor beta receptor 2)
- UBE2D2 (ubiquitin conjugating enzyme E2 D2)
- RPL37A (ribosomal protein L37a)
- DDX39B (DExD-box helicase 39B)
- B4GALT5 (beta-1,4-galactosyltransferase 5)
- RPL17-C18orf32 (RPL17-C18orf32 readthrough)

Gene list: ERK5-IN-2_SW480
ERK5-IN-2 perturbation in SW480 cell line (Tahoe Therapeutics)
